Gene set: LJP006 SKBR3 3H-radicicol-10
Species: Homo sapiens
Database: Enrichr library LINCS L1000 Chem Pert
Set type: genes differentially expressed after treatment with a drug or compound
Resource: https://clue.io/

Up-regulated or higher (74):
- ABCB1 (ATP binding cassette subfamily B member 1)
- ASNS (asparagine synthetase (glutamine-hydrolyzing))
- ATF4 (activating transcription factor 4)
- C1QA (complement C1q A chain)
- C1QB (complement C1q B chain)
- C1S (complement C1s)
- CARS1 (cysteinyl-tRNA synthetase 1)
- CBS (cystathionine beta-synthase)
- CD163 (CD163 molecule)
- CFB (complement factor B)
- CHAC1 (ChaC glutathione specific gamma-glutamylcyclotransferase 1)
- COL11A1 (collagen type XI alpha 1 chain)
- COL3A1 (collagen type III alpha 1 chain)
- COL9A3 (collagen type IX alpha 3 chain)
- CTH (cystathionine gamma-lyase)
- CTSK (cathepsin K)
- DACH1 (dachshund family transcription factor 1)
- DDIT3 (DNA damage inducible transcript 3)
- DDIT4 (DNA damage inducible transcript 4)
- DEFA5 (defensin alpha 5)
- DNAJB1 (DnaJ heat shock protein family (Hsp40) member B1)
- DNAJB4 (DnaJ heat shock protein family (Hsp40) member B4)
- DNAJB9 (DnaJ heat shock protein family (Hsp40) member B9)
- EDIL3 (EGF like and discoidin domains 3)
- ENPP2 (ectonucleotide pyrophosphatase/phosphodiesterase 2)
- EPHB2 (EPH receptor B2)
- EPRS1 (glutamyl-prolyl-tRNA synthetase 1)
- FOLR1 (folate receptor alpha)
- FTH1 (ferritin heavy chain 1)
- GARS1 (glycyl-tRNA synthetase 1)
- HERPUD1 (homocysteine inducible ER protein with ubiquitin like domain 1)
- HMOX1 (heme oxygenase 1)
- HSP90B1 (heat shock protein 90 beta family member 1)
- HSPA1A (heat shock protein family A (Hsp70) member 1A)
- HSPA2 (heat shock protein family A (Hsp70) member 2)
- HSPA5 (heat shock protein family A (Hsp70) member 5)
- HSPA6 (heat shock protein family A (Hsp70) member 6)
- HSPH1 (heat shock protein family H (Hsp110) member 1)
- IFI27 (interferon alpha inducible protein 27)
- IFRD1 (interferon related developmental regulator 1)
- JMJD6 (jumonji domain containing 6, arginine demethylase and lysine hydroxylase)
- JUN (Jun proto-oncogene, AP-1 transcription factor subunit)
- KIAA0485
- LCN2 (lipocalin 2)
- ME1 (malic enzyme 1)
- MMP3 (matrix metallopeptidase 3)
- MMP9 (matrix metallopeptidase 9)
- MS4A6A (membrane spanning 4-domains A6A)
- NEBL (nebulette)
- NRIP1 (nuclear receptor interacting protein 1)
- PCDH9 (protocadherin 9)
- PENK (proenkephalin)
- PLA2G2A (phospholipase A2 group IIA)
- PLAAT3 (phospholipase A and acyltransferase 3)
- PLOD2 (procollagen-lysine,2-oxoglutarate 5-dioxygenase 2)
- PPP1R15A (protein phosphatase 1 regulatory subunit 15A)
- PSAT1 (phosphoserine aminotransferase 1)
- PTGES (prostaglandin E synthase)
- REG1A (regenerating family member 1 alpha)
- ROBO1 (roundabout guidance receptor 1)
- S100P (S100 calcium binding protein P)
- SERPINA3 (serpin family A member 3)
- SERPINF1 (serpin family F member 1)
- SLC38A1 (solute carrier family 38 member 1)
- SLC7A11 (solute carrier family 7 member 11)
- STC2 (stanniocalcin 2)
- TARS1 (threonyl-tRNA synthetase 1)
- TENT5A (terminal nucleotidyltransferase 5A)
- TES (testin LIM domain protein)
- TGFBI (transforming growth factor beta induced)
- TSPAN13 (tetraspanin 13)
- TUFT1 (tuftelin 1)
- VLDLR (very low density lipoprotein receptor)
- XPOT (exportin for tRNA)

Down-regulated or lower (52):
- ACTN1 (actinin alpha 1)
- ALB (albumin)
- APOH (apolipoprotein H)
- APOLD1 (apolipoprotein L domain containing 1)
- AQP3 (aquaporin 3 (Gill blood group))
- ATP2B4 (ATPase plasma membrane Ca2+ transporting 4)
- BEX4 (brain expressed X-linked 4)
- CAMK2N1 (calcium/calmodulin dependent protein kinase II inhibitor 1)
- CASP10 (caspase 10)
- CCL2 (C-C motif chemokine ligand 2)
- CD36 (CD36 molecule (CD36 blood group))
- CRIP2 (cysteine rich protein 2)
- CX3CL1 (C-X3-C motif chemokine ligand 1)
- DAPK1 (death associated protein kinase 1)
- DCT (dopachrome tautomerase)
- DHRS2 (dehydrogenase/reductase 2)
- DKK1 (dickkopf Wnt signaling pathway inhibitor 1)
- DPM3 (dolichyl-phosphate mannosyltransferase subunit 3, regulatory)
- ENO1 (enolase 1)
- F2RL1 (F2R like trypsin receptor 1)
- F5 (coagulation factor V)
- GATA2 (GATA binding protein 2)
- GEM (GTP binding protein overexpressed in skeletal muscle)
- GUCY1A1 (guanylate cyclase 1 soluble subunit alpha 1)
- H2AZ2 (H2A.Z variant histone 2)
- HES1 (hes family bHLH transcription factor 1)
- HEY1 (hes related family bHLH transcription factor with YRPW motif 1)
- HMG20B (high mobility group 20B)
- HOXB2 (homeobox B2)
- ID1 (inhibitor of DNA binding 1)
- ID4 (inhibitor of DNA binding 4)
- JAG1 (jagged canonical Notch ligand 1)
- KRT17 (keratin 17)
- LRRC17 (leucine rich repeat containing 17)
- MAMLD1 (mastermind like domain containing 1)
- MAT2A (methionine adenosyltransferase 2A)
- MYC (MYC proto-oncogene, bHLH transcription factor)
- MYLK (myosin light chain kinase)
- NFKBIA (NFKB inhibitor alpha)
- NRGN (neurogranin)
- PEG10 (paternally expressed 10)
- PRKCA (protein kinase C alpha)
- SLC14A1 (solute carrier family 14 member 1 (Kidd blood group))
- SLPI (secretory leukocyte peptidase inhibitor)
- SORL1 (sortilin related receptor 1)
- SPRY1 (sprouty RTK signaling antagonist 1)
- TACSTD2 (tumor associated calcium signal transducer 2)
- TAGLN2 (transgelin 2)
- TARP (TCR gamma alternate reading frame protein)
- THBS2 (thrombospondin 2)
- TM4SF1 (transmembrane 4 L six family member 1)
- ZFP36L2 (ZFP36 like 2 zinc finger CCCH-type)
